# Gene inhibition affects response to toxin in K-562, CTx-DTA 0.4 nM

Organism: Homo sapiens
Source: BioGRID ORCS
Library: CRISPRi (Weissman, 2014) (CRISPRi, inhibition, dCas9-KRAB)
Format: Pool, positive and negative selection
Genes scored: 15976
Analysis: Log2 Fold Change (L2FC)
Study: Gilbert LA (2014), PMID 25307932

Phenotypic readout: cell proliferation|positive rho score shows that inhibition of the gene has a protective effect on cells exposed to CTx-DTA, negative rho score indicates that inhibition of the gene has a sensitizing effect on cells exposed to CTx-DTA toxin

Hits (457):
DNAJC24, B4GALNT1, B3GALT4, DPH2, DPH1, SEL1L, ST3GAL5, TM9SF2, SYVN1, FIP1L1, CSTF3, DPY30, DPH6, CSTF1, WDR7, RBBP5, SLC35A2, COG6, COG7, ATP6V1G1, NIP7, DPH5, VPS54, ATP6V1B2, ATP6V1A,
ATP6V1C1, COG3, CANX, UNC50, RPRD2, CCNK, VPS53, RPRD1B, CTDSPL2, COG1, RNF20, VPS13B, COG8, VPS29, TRAPPC11, LSM6, NMNAT1, ATP5PB, CYP2A13, CDK12, ATP6V1E1, CYB5B, FUT4, NUDT21, MAD2L2,
KDELR1, REEP2, IPO8, KMT2B, PIR, LEO1, ZBED8, KCTD3, MAPK11, TRAPPC13, LUC7L3, PRMT5, NAMPT, GET3, CAMLG, DPYD, TRAPPC5, TTC1, DLG5, CNOT4, SUDS3, TOX4, AACS, ARL1, PRMT1,
CFAP119, EIF4G2, MAT2A, KAT7, THOC6, PTPRO, RGP1, RBBP6, DCAF12L2, FAF2, TMOD2, CPSF1, RIC1, EPB41L4B, UNC119, TRAPPC8, GFI1B, SERBP1, CPSF3, TARDBP, ACBD3, DPH7, UBE3D, H2AZ1, PABIR1,
TBL1XR1, CPSF4, CDKN2AIP, GOSR1, ATP6AP1, UCK2, EIF3D, NFIC, KCNMB4, CFDP1, SMURF2, GOLGA4, TOR4A, ATP6V0D1, POLR2J2, RNASEK, TRAPPC12, TMED2, ZNF326, OGFOD1, ADPRH, SUCO, MEAF6, VPS72, CSTF2,
ALDH1A2, PCF11, ZNF699, SLC39A7, SEC24C, LYSET, DMAP1, HDGFL2, HNRNPK, EIF4G1, EIF4E, POLR1D, ZFR2, GATA5, NKIRAS2, SMNDC1, PRP4K, SEC31A, RAN, SPTSSA, EIF3J, THOC1, NABP2, EIPR1, MEN1,
COG2, ATP6AP2, ARL2, GAD2, EVPL, SLC4A1AP, SSBP1, PPP2R2A, ZFX, TAPBP, HAUS1, TRMT10C, YBX2, MED30, POLD2, PLA2G12B, MTIF2, ZNF202, DCTN2, HESX1, PMFBP1, TASOR, TAF8, PSMB3, KLF16,
SETD2, MAPK8, GNL3L, RPUSD1, RBM19, TAF13, TTK, GRAMD4, MRPS17, SDC4, EXOC3L1, FBXO28, PSMB7, RPA2, ANP32B, AMH, PODXL, FAF1, COX7A2L, PLEKHH2, ZNF853, TSHZ3, CDC27, EFTUD2, PLD3,
INTS13, TMEM209, NEDD8, AFM, KIF25, TFB1M, MYBPC1, SHROOM1, TCP1, MTRF1L, COPE, PLP1, MRPS5, CAPZA1, NSMCE1, PSMC6, STEAP3, MRPL37, GPAT4, ZMYM3, TSEN34, COPS4, SPHK2, PHLDA1, TMEM169,
HMGCR, QARS1, TIMCC, INTS11, FDPS, POLE, XPO1, ATP5MJ, G2E3, MRM3, WDR5, SUPT4H1, CWH43, POU5F1, RPH3AL, CHGB, EXOSC10, PSMA2, SPSB1, VBP1, RSAD1, RAMAC, CNOT9, KCMF1, CMAS,
NOL8, POLL, CNDP2, PSMC3, MRPL18, PSD2, XPNPEP1, RAD51, DYNC1H1, CCNC, NRBP1, CTRC, EMG1, MRPL36, PEX7, ABCB10, INTS6, ARHGAP1, DNTTIP2, TADA2B, EXD3, ZBTB2, SSRP1, DAZAP1, RANBP3L,
NTF3, SLC30A9, CNIH1, NOMO1, PSD, DPYSL2, TRIM27, PARL, EXOSC6, RPLP1, WDR36, FAR1, DARS1, DNAJC19, U2AF1, MASTL, POLE4, MFAP1, NBAS, TAL1, SOD1, HSD17B10, RRP12, TAF6L, PITPNB,
SH3BP2, CNOT1, SLC10A2, PSMD11, BUD13, TANGO6, INIP, PGM5, POMP, GTF2A2, ARGLU1, CDCA3, NCBP2, MCM10, RPL6, CASQ1, PSMA7, SCAF4, CSNK2A1, NSMCE3, EIF3A, CCNT1, SOD3, SRBD1, FGFBP1,
LRRC8B, SNTA1, TBCD, LIAS, MED9, SMU1, YEATS2, COPS6, RPL38, TEX9, POLD1, TIMM44, RPL17, DDX17, CCDC51, CDV3, SNX4, ACTR10, NUBP1, MYBL2, PLEKHG5, TADA2A, METTL3, TIMELESS, RPS24,
SMG8, TRIOBP, SUPT6H, LSM2, UBA1, GTF2A1, RPL27, SLC7A1, CCDC136, PSMC2, UTP6, ESF1, YTHDC1, CAD, EIF2B4, RRM2, MT1E, ZC3H13, MMS22L, WIPF3, CENPC, CHAF1A, INO80C, EIF2B2, ST3GAL2,
GATA1, RPLP2, ARCN1, CARS1, TIMM23, MED19, KCTD10, MICOS10-NBL1, AURKB, CTBP1, ACTR5, RRM1, RPL37A, RND2, POLE3, MED27, EIF2B3, ECT2, SUPT7L, GIGYF2, PHF20L1, HJURP, IPO13, ETHE1, TADA1,
GBF1, PPRC1, UCHL5, PDCD11, TRIP12, HIRIP3, UQCRHL, PTPN1, KAT2A, SLC35A1, MBD3, CWC22, MED12, PET117, PSMD6, TAFAZZIN, INCENP, PSMB6, AARS1, SUPT20H, RPS4X, GNE, PITRM1, COPZ1, SPAG7,
PSMC1, SGF29, IARS2, CASP8AP2, PSMD12, SRRT, SP1, COPB1, PSMC4, CCAR1, PSMA3, NUP93, ROMO1, UBR4, FTSJ3, INO80, INTS15, PSMA1, UBXN4, ACTR8, UBE4A, INTS8, CDC40, INTS5, PSMD1,
PSMD4, PSMD7, MBIP, INTS3, MYSM1, PTBP1, RPS18

Cells: K-562 (Chronic Myeloid Leukemia Cell Line)
Setup: Toxin Exposure, 10 Days, CTx-DTA 0.4 nM
Phenotype: response to toxin
